# GSE120290 Aged24Months Mm Chip Liver

Organism: Homo sapiens
Source: Enrichr library Diabetes Perturbations GEO 2022
Set type: genes differentially expressed in disease samples or models against controls
Resource: https://appyters.maayanlab.cloud/#/Gene_Expression_T2D_Signatures

Down-regulated or lower (128):
- TFF3 (trefoil factor 3)
- GADD45B (growth arrest and DNA damage inducible beta)
- PLEKHB1 (pleckstrin homology domain containing B1)
- GP2 (glycoprotein 2)
- PXT1 (peroxisomal testis enriched protein 1)
- CCL5 (C-C motif chemokine ligand 5)
- CD36 (CD36 molecule (CD36 blood group))
- CPB1 (carboxypeptidase B1)
- ADAMTS17 (ADAM metallopeptidase with thrombospondin type 1 motif 17)
- NOCT (nocturnin)
- FCMR (Fc mu receptor)
- PNPLA3 (patatin like domain 3, 1-acylglycerol-3-phosphate O-acyltransferase)
- RNASE1 (ribonuclease A family member 1, pancreatic)
- UPP2 (uridine phosphorylase 2)
- C2CD4B (C2 calcium dependent domain containing 4B)
- COL9A3 (collagen type IX alpha 3 chain)
- DDIT4 (DNA damage inducible transcript 4)
- IFNL2 (interferon lambda 2)
- EIF4E1B (eukaryotic translation initiation factor 4E family member 1B)
- CEL (carboxyl ester lipase)
- PRLR (prolactin receptor)
- PER1 (period circadian regulator 1)
- CTRB1 (chymotrypsinogen B1)
- LDLRAD1 (low density lipoprotein receptor class A domain containing 1)
- CELA1 (chymotrypsin like elastase 1)
- OPRD1 (opioid receptor delta 1)
- CELA3B (chymotrypsin like elastase 3B)
- HOXC8 (homeobox C8)
- SNAI2 (snail family transcriptional repressor 2)
- CYP26B1 (cytochrome P450 family 26 subfamily B member 1)
- SREBF1 (sterol regulatory element binding transcription factor 1)
- LIMD2 (LIM domain containing 2)
- LRTM2 (leucine rich repeat transmembrane protein 2)
- CRYBA4 (crystallin beta A4)
- SLC17A8 (solute carrier family 17 member 8)
- NOL4 (nucleolar protein 4)
- DMBT1 (deleted in malignant brain tumors 1)
- SYCN (syncollin)
- LGALS1 (galectin 1)
- CELA2A (chymotrypsin like elastase 2A)
- MDFI (MyoD family inhibitor)
- NIPAL1 (NIPA like domain containing 1)
- LPIN1 (lipin 1)
- STEAP4 (STEAP4 metalloreductase)
- FDFT1 (farnesyl-diphosphate farnesyltransferase 1)
- CLEC4E (C-type lectin domain family 4 member E)
- DMRTA1 (DMRT like family A1)
- JCHAIN (joining chain of multimeric IgA and IgM)
- PNLIPRP1 (pancreatic lipase related protein 1)
- DBP (D-box binding PAR bZIP transcription factor)
- COX6A2 (cytochrome c oxidase subunit 6A2)
- TUBA1A (tubulin alpha 1a)
- KRTAP9-3 (keratin associated protein 9-3)
- PRSS27 (serine protease 27)
- RASEF (RAS and EF-hand domain containing)
- PNLIPRP2 (pancreatic lipase related protein 2 (gene/pseudogene))
- RGS16 (regulator of G protein signaling 16)
- SERPINA7 (serpin family A member 7)
- PCDH11X (protocadherin 11 X-linked)
- ARRDC2 (arrestin domain containing 2)
- USP2 (ubiquitin specific peptidase 2)
- LSP1 (lymphocyte specific protein 1)
- GPX6 (glutathione peroxidase 6)
- FKBP5 (FKBP prolyl isomerase 5)
- FITM1 (fat storage inducing transmembrane protein 1)
- LRTM1 (leucine rich repeat transmembrane protein 1)
- NUPR1 (nuclear protein 1, transcriptional regulator)
- WRNIP1 (WRN helicase interacting protein 1)
- CABP4 (calcium binding protein 4)
- PPP1R3E (protein phosphatase 1 regulatory subunit 3E)
- KCNK15 (potassium two pore domain channel subfamily K member 15)
- SLC8A1 (solute carrier family 8 member A1)
- TMEM45B (transmembrane protein 45B)
- LCE3B (late cornified envelope 3B)
- MYBL2 (MYB proto-oncogene like 2)
- METTL23 (methyltransferase 23, arginine)
- TMEM91 (transmembrane protein 91)
- CTRL (chymotrypsin like)
- DOCK6 (dedicator of cytokinesis 6)
- GALR3 (galanin receptor 3)
- GPRIN2 (G protein regulated inducer of neurite outgrowth 2)
- SOX3 (SRY-box transcription factor 3)
- HMGN2 (high mobility group nucleosomal binding domain 2)
- TNFSF11 (TNF superfamily member 11)
- NHLRC1 (NHL repeat containing E3 ubiquitin protein ligase 1)
- BCR (BCR activator of RhoGEF and GTPase)
- ZG16 (zymogen granule protein 16)
- ZBTB16 (zinc finger and BTB domain containing 16)
- DLGAP1 (DLG associated protein 1)
- CPA1 (carboxypeptidase A1)
- PIM3 (Pim-3 proto-oncogene, serine/threonine kinase)
- SYNGAP1 (synaptic Ras GTPase activating protein 1)
- IFNL3 (interferon lambda 3)
- TSKU (tsukushi, small leucine rich proteoglycan)
- SNTN (sentan, cilia apical structure protein)
- WNT10A (Wnt family member 10A)
- FOXI2 (forkhead box I2)
- GPR6 (G protein-coupled receptor 6)
- ABCD2 (ATP binding cassette subfamily D member 2)
- CDK5R2 (cyclin dependent kinase 5 regulatory subunit 2)
- PLIN4 (perilipin 4)
- CLPS (colipase)
- PRSS2 (serine protease 2)
- CIDEA (cell death inducing DFFA like effector a)
- OXT (oxytocin/neurophysin I prepropeptide)
- AHR (aryl hydrocarbon receptor)
- WNT9A (Wnt family member 9A)
- PNLIP (pancreatic lipase)
- TENM4 (teneurin transmembrane protein 4)
- ILDR2 (immunoglobulin like domain containing receptor 2)
- SLC3A1 (solute carrier family 3 member 1)
- CPA2 (carboxypeptidase A2)
- PLTP (phospholipid transfer protein)
- MMD2 (monocyte to macrophage differentiation associated 2)
- MYO18B (myosin XVIIIB)
- FRMD4B (FERM domain containing 4B)
- SERPINA6 (serpin family A member 6)
- PRR7 (proline rich 7, synaptic)
- NYX (nyctalopin)
- AKR1D1 (aldo-keto reductase family 1 member D1)
- PLB1 (phospholipase B1)
- HMX3 (H6 family homeobox 3)
- KRTAP17-1 (keratin associated protein 17-1)
- GPC1 (glypican 1)
- GJD3 (gap junction protein delta 3)
- MEGF6 (multiple EGF like domains 6)
- NUDT10 (nudix hydrolase 10)
- TIPE2 (TNF alpha induced protein 8 like 2)

Study: GSE120290
